Organism: Homo sapiens
Source: Enrichr library LINCS L1000 Chem Pert
Set type: genes differentially expressed after treatment with a drug or compound
Resource: https://clue.io/

Up-regulated or higher (152):
ISYNA1 PRKCB ACKR3 EFHC2 STC1 PRR5 MFSD1 ENPP2 DNTT RPS4Y1 TIMP3 MAP1B GNG10 SELENOP TMEM47 RAB11FIP2 RRAGD AREG BCL11A PIERCE1 GUK1 MAP1A RHOQ AQP9 IL6ST
TGFBI NME5 MACROH2A1 FAR2 ALOX5 TCF4 KCNMA1 RTN1 NDUFB2 NCK2 DACH1 UCHL1 REEP1 CD9 MAGI2 GSN TUSC3 INA HEXB CTTN CXADR AKT1 FHL1 ADIPOR1 ISCU
CSRP1 TMED9 FOLR1 CFD PCP4 RBPMS REEP5 R3HDM4 IL13RA2 TMT1A IFITM1 EMP1 TSPAN7 COXFA4 CD47 PECAM1 SEMA3C EIF1AY GAS6 CPM PXMP2 PPT1 IDS IFT57 SERPING1
GRN MMP9 RBM3 MAPK9 ZDHHC4 QPCT CLGN SEL1L3 ITM2C MXRA7 HLA-DMA KIAA0485 FAM149A CREBL2 PINK1 G0S2 SYNM SDC2 CKB ADK COCH CADM1 TXNL4A SELENBP1 TMEM106C
CETN2 BBLN IL1R1 LAMC1 CFB PRKAR2B IFI6 NRCAM TPGS2 SDF4 BCL7B TMEM14B CTSO BLNK CLTB SERPINA1 CYB5A PTGS1 TMBIM4 ATP6V0B SHANK2 IL1R2 RUBCNL MAOA TSPAN4
TMSB15A CDH6 SNX10 CDS1 TP53TG1 HLA-DPA1 THY1 GDE1 NLGN4X NPTX2 CCN5 MT1M EGFL6 CYFIP2 IGFBP3 CTSS DIAPH1 CFH BAG1 TPPP3 SERPINE1 HLA-DQA1 LAMP3 IFI30 CLU
OVGP1 KIF5C

Down-regulated or lower (146):
- EIF5 (eukaryotic translation initiation factor 5)
- CD24 (CD24 molecule)
- IGLL3P (immunoglobulin lambda like polypeptide 3, pseudogene)
- RIN2 (Ras and Rab interactor 2)
- SFN (stratifin)
- FOSL1 (FOS like 1, AP-1 transcription factor subunit)
- LRIG1 (leucine rich repeats and immunoglobulin like domains 1)
- TPSAB1 (tryptase alpha/beta 1)
- DNAJB1 (DnaJ heat shock protein family (Hsp40) member B1)
- POU2AF1 (POU class 2 homeobox associating factor 1)
- IGHM (immunoglobulin heavy constant mu)
- RAE1 (ribonucleic acid export 1)
- TXLNA (taxilin alpha)
- CHRNA1 (cholinergic receptor nicotinic alpha 1 subunit)
- WWTR1 (WW domain containing transcription regulator 1)
- TFF3 (trefoil factor 3)
- CD58 (CD58 molecule)
- PLEKHF2 (pleckstrin homology and FYVE domain containing 2)
- HSPA8 (heat shock protein family A (Hsp70) member 8)
- KAT6B (lysine acetyltransferase 6B)
- CA12 (carbonic anhydrase 12)
- APOBEC3B (apolipoprotein B mRNA editing enzyme catalytic subunit 3B)
- STIP1 (stress induced phosphoprotein 1)
- CEACAM5 (CEA cell adhesion molecule 5)
- DUSP5 (dual specificity phosphatase 5)
- SFRP1 (secreted frizzled related protein 1)
- SRGN (serglycin)
- PIK3R4 (phosphoinositide-3-kinase regulatory subunit 4)
- SMAD3 (SMAD family member 3)
- SCGB2A1 (secretoglobin family 2A member 1)
- ACBD3 (acyl-CoA binding domain containing 3)
- LUM (lumican)
- FZD7 (frizzled class receptor 7)
- MARCKSL1 (MARCKS like 1)
- SERPINB5 (serpin family B member 5)
- CDC42EP3 (CDC42 effector protein 3)
- KEAP1 (kelch like ECH associated protein 1)
- MAPK6 (mitogen-activated protein kinase 6)
- ATP1B1 (ATPase Na+/K+ transporting subunit beta 1)
- DUSP6 (dual specificity phosphatase 6)
- RNMT (RNA guanine-7 methyltransferase)
- TCN1 (transcobalamin 1)
- LGALS1 (galectin 1)
- GPATCH8 (G-patch domain containing 8)
- KRT6B (keratin 6B)
- FOXJ3 (forkhead box J3)
- CCNB2 (cyclin B2)
- GEM (GTP binding protein overexpressed in skeletal muscle)
- DUSP7 (dual specificity phosphatase 7)
- IER5 (immediate early response 5)
- ZFP36L1 (ZFP36 like 1 zinc finger CCCH-type)
- PHLDA1 (pleckstrin homology like domain family A member 1)
- GSDME (gasdermin E)
- MED6 (mediator complex subunit 6)
- CHORDC1 (cysteine and histidine rich domain containing 1)
- DUSP4 (dual specificity phosphatase 4)
- ELF5 (E74 like ETS transcription factor 5)
- TPSB2 (tryptase beta 2)
- RGS1 (regulator of G protein signaling 1)
- AHNAK (AHNAK nucleoprotein)
- CSNK2A1 (casein kinase 2 alpha 1)
- TIMM9 (translocase of inner mitochondrial membrane 9)
- POPDC3 (popeye domain cAMP effector 3)
- PUF60 (poly(U) binding splicing factor 60)
- BTG1 (BTG anti-proliferation factor 1)
- NOP56 (NOP56 ribonucleoprotein)
- SPRY2 (sprouty RTK signaling antagonist 2)
- DKK1 (dickkopf Wnt signaling pathway inhibitor 1)
- DLGAP5 (DLG associated protein 5)
- CEACAM6 (CEA cell adhesion molecule 6)
- HOXA10 (homeobox A10)
- GPRC5A (G protein-coupled receptor class C group 5 member A)
- IGLJ3 (immunoglobulin lambda joining 3)
- PLAU (plasminogen activator, urokinase)
- HOXB2 (homeobox B2)
- MCL1 (MCL1 apoptosis regulator, BCL2 family member)
- HSPH1 (heat shock protein family H (Hsp110) member 1)
- KRT19 (keratin 19)
- IGL (immunoglobulin lambda locus)
- SNRPB2 (small nuclear ribonucleoprotein polypeptide B2)
- RGS2 (regulator of G protein signaling 2)
- ABCF3 (ATP binding cassette subfamily F member 3)
- CCNA2 (cyclin A2)
- AKR1B10 (aldo-keto reductase family 1 member B10)
- LDLR (low density lipoprotein receptor)
- MUC5B (mucin 5B, oligomeric mucus/gel-forming)
- TOB1 (transducer of ERBB2, 1)
- SOX9 (SRY-box transcription factor 9)
- IER3 (immediate early response 3)
- ADO (2-aminoethanethiol dioxygenase)
- MARCKS (myristoylated alanine rich protein kinase C substrate)
- PHF20 (PHD finger protein 20)
- JCHAIN (joining chain of multimeric IgA and IgM)
- IGKC (immunoglobulin kappa constant)
- CDC25B (cell division cycle 25B)
- WEE1 (WEE1 G2 checkpoint kinase)
- S100P (S100 calcium binding protein P)
- CHEK2 (checkpoint kinase 2)
- HEY1 (hes related family bHLH transcription factor with YRPW motif 1)
- MED17 (mediator complex subunit 17)
- CBR3 (carbonyl reductase 3)
- ADNP (activity dependent neuroprotector homeobox)
- BHLHE40 (basic helix-loop-helix family member e40)
- NFKBIA (NFKB inhibitor alpha)
- SCGB1D2 (secretoglobin family 1D member 2)
- NIBAN1 (niban apoptosis regulator 1)
- VPS28 (VPS28 subunit of ESCRT-I)
- GOLM1 (golgi membrane protein 1)
- NUP62 (nucleoporin 62)
- TIPARP (TCDD inducible poly(ADP-ribose) polymerase)
- KIF2C (kinesin family member 2C)
- KRT18 (keratin 18)
- CRNKL1 (crooked neck pre-mRNA splicing factor 1)
- FASTKD5 (FASTK mitochondrial RNA regulator 5)
- TACSTD2 (tumor associated calcium signal transducer 2)
- BAG3 (BAG cochaperone 3)
- VGLL4 (vestigial like family member 4)
- HSPA1A (heat shock protein family A (Hsp70) member 1A)
- MAVS (mitochondrial antiviral signaling protein)
- RNF111 (ring finger protein 111)
- VAPB (VAMP associated protein B and C)
- IGLV2-23 (immunoglobulin lambda variable 2-23)
- SLC38A2 (solute carrier family 38 member 2)
- CX3CR1 (C-X3-C motif chemokine receptor 1)
- NQO1 (NAD(P)H quinone dehydrogenase 1)
- PCNA (proliferating cell nuclear antigen)
- PARP2 (poly(ADP-ribose) polymerase 2)
- SLC16A3 (solute carrier family 16 member 3)
- HSP90AB1 (heat shock protein 90 alpha family class B member 1)
- HSPA6 (heat shock protein family A (Hsp70) member 6)
- DNAJA1 (DnaJ heat shock protein family (Hsp40) member A1)
- SUV39H1 (SUV39H1 histone lysine methyltransferase)
- NET1 (neuroepithelial cell transforming 1)
- SPRR1A (small proline rich protein 1A)
- KRT7 (keratin 7)
- PLIN2 (perilipin 2)
- IER2 (immediate early response 2)
- IMPA2 (inositol monophosphatase 2)
- TM4SF1 (transmembrane 4 L six family member 1)
- ADORA2B (adenosine A2b receptor)
- PLK1 (polo like kinase 1)
- MYC (MYC proto-oncogene, bHLH transcription factor)
- CDC20 (cell division cycle 20)
- SCAND1 (SCAN domain containing 1)
- ITGA6 (integrin subunit alpha 6)
- PACSIN3 (protein kinase C and casein kinase substrate in neurons 3)

Gene list: LJP008 PC3 24H-mitoxantrone-10
